# Prestwick-857-3355

Organism: Homo sapiens
Source: Harmonizome dataset CMAP Signatures of Differentially Expressed Genes for Small Molecules
Set type: small molecule perturbation
Association: gene-small molecule associations by differential expression of gene following small molecule perturbation
Measurement: gene expression by microarray

Increased expression (100):
- CACNG1 (calcium voltage-gated channel auxiliary subunit gamma 1)
- EMC1 (ER membrane protein complex subunit 1)
- CAMK2B (calcium/calmodulin dependent protein kinase II beta)
- ARR3 (arrestin 3)
- LYZL6 (lysozyme like 6)
- ARAP1 (ArfGAP with RhoGAP domain, ankyrin repeat and PH domain 1)
- RIMS2 (regulating synaptic membrane exocytosis 2)
- BHMT2 (betaine--homocysteine S-methyltransferase 2)
- IL23A (interleukin 23 subunit alpha)
- OVOL1 (ovo like transcriptional repressor 1)
- AFF3 (ALF transcription elongation factor 3)
- KRT16 (keratin 16)
- PHF20L1 (PHD finger protein 20 like 1)
- DOK4 (docking protein 4)
- RUNX1 (RUNX family transcription factor 1)
- CDH6 (cadherin 6)
- COL3A1 (collagen type III alpha 1 chain)
- DNAJB12 (DnaJ heat shock protein family (Hsp40) member B12)
- RORC (RAR related orphan receptor C)
- MPZ (myelin protein zero)
- IRS4 (insulin receptor substrate 4)
- PDK1 (pyruvate dehydrogenase kinase 1)
- MZF1 (myeloid zinc finger 1)
- TAGLN3 (transgelin 3)
- NTRK1 (neurotrophic receptor tyrosine kinase 1)
- TAP2 (transporter 2, ATP binding cassette subfamily B member)
- CPA4 (carboxypeptidase A4)
- MMP11 (matrix metallopeptidase 11)
- CES3 (carboxylesterase 3)
- BCAM (basal cell adhesion molecule (Lutheran blood group))
- TFG (trafficking from ER to golgi regulator)
- WTAP (WT1 associated protein)
- NFKBIB (NFKB inhibitor beta)
- INHBA (inhibin subunit beta A)
- CALD1 (caldesmon 1)
- ADAMTS7 (ADAM metallopeptidase with thrombospondin type 1 motif 7)
- MST1R (macrophage stimulating 1 receptor)
- TSPAN9 (tetraspanin 9)
- EXOC7 (exocyst complex component 7)
- EMID1 (EMI domain containing 1)
- TSC22D2 (TSC22 domain family member 2)
- GPR161 (G protein-coupled receptor 161)
- ATP10B (ATPase phospholipid transporting 10B (putative))
- SHOX2 (SHOX homeobox 2)
- CERS4 (ceramide synthase 4)
- KIR2DS1 (killer cell immunoglobulin like receptor, two Ig domains and short cytoplasmic tail 1)
- PRKCI (protein kinase C iota)
- TBX3 (T-box transcription factor 3)
- CEP41 (centrosomal protein 41)
- PVR (PVR cell adhesion molecule)
- CSNK1G1 (casein kinase 1 gamma 1)
- RND1 (Rho family GTPase 1)
- OR2S2 (olfactory receptor family 2 subfamily S member 2)
- MYO9B (myosin IXB)
- NR3C1 (nuclear receptor subfamily 3 group C member 1)
- CYSLTR2 (cysteinyl leukotriene receptor 2)
- RXRB (retinoid X receptor beta)
- SLC1A4 (solute carrier family 1 member 4)
- RAB6A (RAB6A, member RAS oncogene family)
- LEPR (leptin receptor)
- STRN (striatin)
- LTBP4 (latent transforming growth factor beta binding protein 4)
- UPK3A (uroplakin 3A)
- ATP6V0A2 (ATPase H+ transporting V0 subunit a2)
- RPL35A (ribosomal protein L35a)
- AHCYL1 (adenosylhomocysteinase like 1)
- ASAP3 (ArfGAP with SH3 domain, ankyrin repeat and PH domain 3)
- RPL5 (ribosomal protein L5)
- PHOX2A (paired like homeobox 2A)
- CTIF (cap binding complex dependent translation initiation factor)
- TBCD (tubulin folding cofactor D)
- GK3 (glycerol kinase 3)
- DIO2 (iodothyronine deiodinase 2)
- ZC3H13 (zinc finger CCCH-type containing 13)
- CDK17 (cyclin dependent kinase 17)
- RBFOX1 (RNA binding fox-1 homolog 1)
- CLCA1 (chloride channel accessory 1)
- TIMELESS (timeless circadian regulator)
- LOC157562
- LIMD1 (LIM domain containing 1)
- ADAMTS13 (ADAM metallopeptidase with thrombospondin type 1 motif 13)
- CD70 (CD70 molecule)
- SOCS7 (suppressor of cytokine signaling 7)
- RNF19A (ring finger protein 19A, RBR E3 ubiquitin protein ligase)
- NCAPH2 (non-SMC condensin II complex subunit H2)
- PLXNB3 (plexin B3)
- FHL1 (four and a half LIM domains 1)
- RTCA (RNA 3'-terminal phosphate cyclase)
- STARD8 (StAR related lipid transfer domain containing 8)
- GRM2 (glutamate metabotropic receptor 2)
- PCSK6 (proprotein convertase subtilisin/kexin type 6)
- PLEK (pleckstrin)
- CHRNA3 (cholinergic receptor nicotinic alpha 3 subunit)
- WIZ (WIZ zinc finger)
- BTF3P11 (basic transcription factor 3 pseudogene 11)
- VAMP5 (vesicle associated membrane protein 5)
- GZMK (granzyme K)
- CILP (cartilage intermediate layer protein)
- MYOC (myocilin)
- ACSBG1 (acyl-CoA synthetase bubblegum family member 1)

Decreased expression (99):
ACSF2 ACTG2 ACTL8 APLP1 ARVCF BCORL1 BET1L C22orf46P CAMK1D CCP110 CD82 CDK18 CLBA1 CPSF4 CRELD1 CRY2 CUZD1 CXADR CYP4F12 DCAF4 DCBLD2 DENND2B DOC2A DYRK3 ENO3
FADS2 FAM186A FBXW4P1 GCNT1 GFI1 GNAZ GNG3 GPR143 GRB7 GREB1L H2BC17 HMOX1 HOXA4 HOXC5 HSD17B14 HSPA2 HTR1E IL22 IQSEC2 KCTD7 KDM5C KLF3 KLHL25 KLK5 KREMEN2
LIN7B LRP2 MAFB MAGEA6 MAP4K2 MICOS10P1 NPFFR1 NPIPB15 NPY5R PCDHB13 PDE8B PLEKHF1 PLEKHO2 PLXNA3 PMEL PRR4 PRRG4 PSTPIP2 RAB36 SALL2 SCN1B SEMA4D SERPINE2 SLC25A23 SLC26A6
SLC44A1 SLC47A1 SPTBN2 SRD5A3 STAG3 SYT17 TESC THNSL2 THRAP3 THRB TMEM120B TNFSF9 TONSL TSGA10 TSPAN5 TYRP1 USP20 VIPR1 VPS39 XDH ZNF276 ZNF358 ZNF428 ZNF580
